Organism: Homo sapiens
Source: Harmonizome dataset Tahoe Therapeutics Tahoe 100M Perturbation Atlas
Set type: drug perturbation
Association: gene-drug perturbation associations by differential expression of gene following drug perturbation
Measurement: gene expression by RNA-seq

Increased expression (100):
- HSPA5 (heat shock protein family A (Hsp70) member 5)
- PARD3B (par-3 family cell polarity regulator beta)
- KDM3A (lysine demethylase 3A)
- NTM (neurotrimin)
- HDAC9 (histone deacetylase 9)
- CTNNA2 (catenin alpha 2)
- NPAS3 (neuronal PAS domain protein 3)
- ADGRL2 (adhesion G protein-coupled receptor L2)
- LRRC4C (leucine rich repeat containing 4C)
- ADGRV1 (adhesion G protein-coupled receptor V1)
- ZFAND3 (zinc finger AN1-type containing 3)
- ERBB4 (erb-b2 receptor tyrosine kinase 4)
- UBC (ubiquitin C)
- MED13L (mediator complex subunit 13L)
- BACH2 (BACH transcriptional regulator 2)
- PRELID2 (PRELI domain containing 2)
- RCOR1 (REST corepressor 1)
- DST (dystonin)
- ANK2 (ankyrin 2)
- DYRK1A (dual specificity tyrosine phosphorylation regulated kinase 1A)
- KCTD16 (potassium channel tetramerization domain containing 16)
- TJP1 (tight junction protein 1)
- RAD51B (RAD51 paralog B)
- GPC3 (glypican 3)
- CDH19 (cadherin 19)
- DMD (dystrophin)
- PTK2 (protein tyrosine kinase 2)
- HS3ST5 (heparan sulfate-glucosamine 3-sulfotransferase 5)
- AHNAK (AHNAK nucleoprotein)
- ANKRD33B (ankyrin repeat domain 33B)
- INTS6 (integrator complex subunit 6)
- BAZ1A (bromodomain adjacent to zinc finger domain 1A)
- NHSL1 (NHS like 1)
- PHIP (PHIP subunit of CUL4-Ring ligase complex)
- ATXN2 (ataxin 2)
- TOX (thymocyte selection associated high mobility group box)
- UTRN (utrophin)
- SOX5 (SRY-box transcription factor 5)
- HNRNPC (heterogeneous nuclear ribonucleoprotein C)
- FAM171B (family with sequence similarity 171 member B)
- HIVEP2 (HIVEP zinc finger 2)
- OLA1 (Obg like ATPase 1)
- RASAL2 (RAS protein activator like 2)
- GBE1 (1,4-alpha-glucan branching enzyme 1)
- OSBPL10 (oxysterol binding protein like 10)
- ATXN1 (ataxin 1)
- PHF21A (PHD finger protein 21A)
- SAMD4A (sterile alpha motif domain containing 4A)
- GLI3 (GLI family zinc finger 3)
- CNOT1 (CCR4-NOT transcription complex subunit 1)
- UBR5 (ubiquitin protein ligase E3 component n-recognin 5)
- FOXO1 (forkhead box O1)
- PDIA4 (protein disulfide isomerase family A member 4)
- RABGEF1 (RAB guanine nucleotide exchange factor 1)
- GAB2 (GRB2 associated binding protein 2)
- PHF3 (PHD finger protein 3)
- CLIC4 (CLIC family member 4)
- PLS3 (plastin 3)
- STAU1 (staufen double-stranded RNA binding protein 1)
- TNRC6A (trinucleotide repeat containing adaptor 6A)
- IGF1R (insulin like growth factor 1 receptor)
- CHD1 (chromodomain helicase DNA binding protein 1)
- RBM20 (RNA binding motif protein 20)
- EGLN3 (egl-9 family hypoxia inducible factor 3)
- TMSB10 (thymosin beta 10)
- SLIT2 (slit guidance ligand 2)
- FOXP2 (forkhead box P2)
- PALLD (palladin, cytoskeletal associated protein)
- RALGAPA1 (Ral GTPase activating protein catalytic subunit alpha 1)
- NFE2L2 (NFE2 like bZIP transcription factor 2)
- SMURF2 (SMAD specific E3 ubiquitin protein ligase 2)
- BRMS1L (BRMS1 like transcriptional repressor)
- ROBO1 (roundabout guidance receptor 1)
- TNRC6B (trinucleotide repeat containing adaptor 6B)
- CAMKMT (calmodulin-lysine N-methyltransferase)
- KDM6A (lysine demethylase 6A)
- JUN (Jun proto-oncogene, AP-1 transcription factor subunit)
- ANKRD12 (ankyrin repeat domain 12)
- EMP1 (epithelial membrane protein 1)
- GSE1 (Gse1 coiled-coil protein)
- DPYD (dihydropyrimidine dehydrogenase)
- TRIO (trio Rho guanine nucleotide exchange factor)
- SMYD3 (SET and MYND domain containing 3)
- AARS1 (alanyl-tRNA synthetase 1)
- MBOAT2 (membrane bound glycerophospholipid O-acyltransferase 2)
- RNF216 (ring finger protein 216)
- PCDH7 (protocadherin 7)
- JARID2 (jumonji and AT-rich interaction domain containing 2)
- KMT2C (lysine methyltransferase 2C)
- ZFAND6 (zinc finger AN1-type containing 6)
- NFIA (nuclear factor I A)
- NCOA2 (nuclear receptor coactivator 2)
- PRRC2C (proline rich coiled-coil 2C)
- ARID1A (AT-rich interaction domain 1A)
- COL3A1 (collagen type III alpha 1 chain)
- GULP1 (GULP PTB domain containing engulfment adaptor 1)
- EP300 (EP300 lysine acetyltransferase)
- ZSWIM6 (zinc finger SWIM-type containing 6)
- DNAH14 (dynein axonemal heavy chain 14)
- PBX3 (PBX homeobox 3)

Decreased expression (100):
- VIM (vimentin)
- RPS6 (ribosomal protein S6)
- CENPF (centromere protein F)
- RPS2 (ribosomal protein S2)
- HSP90AA1 (heat shock protein 90 alpha family class A member 1)
- PEG10 (paternally expressed 10)
- TOP2A (DNA topoisomerase II alpha)
- SFRP4 (secreted frizzled related protein 4)
- MKI67 (marker of proliferation Ki-67)
- NUCKS1 (nuclear casein kinase and cyclin dependent kinase substrate 1)
- IMMP2L (inner mitochondrial membrane peptidase subunit 2)
- PTMA (prothymosin alpha)
- TMSB4X (thymosin beta 4 X-linked)
- HSPD1 (heat shock protein family D (Hsp60) member 1)
- SOX2 (SRY-box transcription factor 2)
- COL11A1 (collagen type XI alpha 1 chain)
- POTEF (POTE ankyrin domain family member F)
- RPS12 (ribosomal protein S12)
- SNX6 (sorting nexin 6)
- PABPC1 (poly(A) binding protein cytoplasmic 1)
- ATP5F1B (ATP synthase F1 subunit beta)
- ACTG1 (actin gamma 1)
- METAP2 (methionyl aminopeptidase 2)
- PDIA3 (protein disulfide isomerase family A member 3)
- TAF1D (TATA-box binding protein associated factor, RNA polymerase I subunit D)
- RPS16 (ribosomal protein S16)
- CFL2 (cofilin 2)
- GOLGA4 (golgin A4)
- ANXA1 (annexin A1)
- EEF1A1 (eukaryotic translation elongation factor 1 alpha 1)
- H1-4 (H1.4 linker histone, cluster member)
- RPL11 (ribosomal protein L11)
- ITGAV (integrin subunit alpha V)
- COL1A2 (collagen type I alpha 2 chain)
- RPL37 (ribosomal protein L37)
- AKAP9 (A-kinase anchoring protein 9)
- ZFR (zinc finger RNA binding protein)
- TSC22D2 (TSC22 domain family member 2)
- GAPDH (glyceraldehyde-3-phosphate dehydrogenase)
- KPNB1 (karyopherin subunit beta 1)
- MAP4 (microtubule associated protein 4)
- ITGB1 (integrin subunit beta 1)
- NOP58 (NOP58 ribonucleoprotein)
- KPNA2 (karyopherin subunit alpha 2)
- PFN1 (profilin 1)
- ADAM9 (ADAM metallopeptidase domain 9)
- PUM1 (pumilio RNA binding family member 1)
- SMC3 (structural maintenance of chromosomes 3)
- GARS1 (glycyl-tRNA synthetase 1)
- SRPK2 (SRSF protein kinase 2)
- EIF4G2 (eukaryotic translation initiation factor 4 gamma 2)
- DSTN (destrin, actin depolymerizing factor)
- WASL (WASP like actin nucleation promoting factor)
- IPO7 (importin 7)
- MLEC (malectin)
- EIF4G1 (eukaryotic translation initiation factor 4 gamma 1)
- TCEA1 (transcription elongation factor A1)
- URI1 (URI1 prefoldin like chaperone)
- TPM3 (tropomyosin 3)
- P4HA1 (prolyl 4-hydroxylase subunit alpha 1)
- POU3F2 (POU class 3 homeobox 2)
- PSMA7 (proteasome 20S subunit alpha 7)
- ZFP36L1 (ZFP36 like 1 zinc finger CCCH-type)
- PNISR (PNN interacting serine and arginine rich protein)
- GNAS (GNAS complex locus)
- PDS5A (PDS5 cohesin associated factor A)
- ACTR3 (actin related protein 3)
- PSMA6 (proteasome 20S subunit alpha 6)
- CLTC (clathrin heavy chain)
- FBL (fibrillarin rRNA 2'-O-methyltransferase)
- ZBTB35 (zinc finger and BTB domain containing 35)
- NUP98 (nucleoporin 98 and 96 precursor)
- CENPE (centromere protein E)
- BNIP3 (BCL2 interacting protein 3)
- KIF4A (kinesin family member 4A)
- KCNQ5 (potassium voltage-gated channel subfamily Q member 5)
- ANXA5 (annexin A5)
- RPLP0 (ribosomal protein lateral stalk subunit P0)
- HNRNPA2B1 (heterogeneous nuclear ribonucleoprotein A2/B1)
- YBX1 (Y-box binding protein 1)
- BUB1 (BUB1 mitotic checkpoint serine/threonine kinase)
- CLASP2 (cytoplasmic linker associated protein 2)
- SUPT16H (SPT16 homolog, facilitates chromatin remodeling subunit)
- RPS8 (ribosomal protein S8)
- MAP1LC3B (microtubule associated protein 1 light chain 3 beta)
- RBM25 (RNA binding motif protein 25)
- SEC63 (SEC63 protein translocation regulator)
- CKAP2 (cytoskeleton associated protein 2)
- EIF3A (eukaryotic translation initiation factor 3 subunit A)
- RPS25 (ribosomal protein S25)
- RPL7 (ribosomal protein L7)
- NCOR1 (nuclear receptor corepressor 1)
- VMP1 (vacuole membrane protein 1)
- SSH2 (slingshot protein phosphatase 2)
- MATR3 (matrin 3)
- MARCKS (myristoylated alanine rich protein kinase C substrate)
- RFPL4B (ret finger protein like 4B)
- CCNA2 (cyclin A2)
- LSM14A (LSM14A mRNA processing body assembly factor)
- UACA (uveal autoantigen with coiled-coil domains and ankyrin repeats)

Gene set: Balsalazide (sodium hydrate)_NCI-H661
Balsalazide (sodium hydrate) perturbation in NCI-H661 cell line (Tahoe Therapeutics)
